MCF7 TOFACITINIB 10UM 24H
Homo sapiens, Enrichr library Sciplex Drug Perturbation Signatures 2025

Set type: genes differentially expressed after treatment with a drug or compound
Resource: https://jaspar.elixir.no/

Up-regulated or higher (497):
NIPSNAP1, ZFP64, ELOVL2, VPS53, CDC42BPA, CAP1, TROAP, TCAF1, RPL21, EFTUD2, TFF1, SNRPD3, MYLIP, EIF2AK3, TPGS2, AUP1, JAK1, IP6K1, RPAP3, CMIP, XBP1, RPS16, MED13, APPL2, KDM1A,
ESR1, RTN3, MARCHF7, NINL, NUP188, PABPC1, KIAA1191, PPIF, SEC16A, GPR107, DLGAP3, IBTK, CERS6, ARHGEF28, PDCD6IP, ADIPOR2, CADM1, CEP83, SDC4, STX5, KRTAP11-1, ASTN2, ULK4, MPP2, KEAP1,
RPS6, EPHA6, RAP2C, IGFBP5, COBL, RSL1D1, NUCB1, RPL30, SLC26A2, DSTN, LSM4, TRPS1, GLYR1, PPM1D, PPP2R2A, RACK1, NOS1AP, HERC4, CALCR, MYO5C, RPS2, SPDEF, PBX1, KIF11, USP8,
IPO7, TAOK1, PBX3, TNKS, ETFA, RPL11, KANTR, PERP, GPRC5A, CST3, PLCB4, TBC1D9, RPS21, KATNIP, HNRNPA2B1, TOB1, RPL8, TASP1, EPHA4, YWHAB, CSDE1, PEAK1, ABCG1, PAPOLA, SLC24A3,
RHEB, PRIM2, XPR1, ZNF148, TSPAN12, CTNND1, RSL24D1, SUFU, SRGAP1, BABAM2, TMEM135, ITFG1, ELAPOR1, FHIT, PATJ, RPL39, HELZ, TTC3, FNDC3A, GNA14, SLC39A11, EHBP1, CIB1, DCAF6, PLD3,
QSOX1, CDR2, LDLRAD4, IMMP2L, CNNM4, TOP2A, RPS24, BCAS1, CTNNB1, LEO1, STRBP, FBXL20, ELP2, SLTM, RNPS1, SLC38A1, NECAB1, OAZ1, PGRMC2, STARD13, PI4KB, PTK2, GALNT15, JTB, PHC3,
DNPEP, RPL12, DNMT1, SLC7A2, DDHD1, CCN5, REEP5, ZNF638, SYTL4, NCAPG2, TXN2, RPS25, NEMF, TBC1D2B, TUBB, SRPRB, MYBL1, USP36, MGAT5, METTL16, SF3B1, CD44, TLN2, MAP3K1, GABPB2,
ANKRD28, UGDH, ALDH7A1, HSPH1, TRPM7, GFRA1, USP42, L2HGDH, DNM1, SETD2, KDELR1, SLCO3A1, RPL3, OIP5, EPG5, RNASEH1, CNKSR3, ARL6IP1, RPSA, SYTL5, HIF1A, NADK, UQCRH, ATAD2B, EPS15,
WWP1, GNAI2, PPP1R15B, SRRM2, CXXC5, NR2F2, MRFAP1, LARGE1, FGFR1, UBR4, NCKAP5, PIN4, PPP1R7, NUDT1, ST6GALNAC2, BRD4, ALG8, PSD3, SLC39A6, CUTA, DLG5, STC2, DENND4A, BMPR2, ETNK1,
COL12A1, CCNI, MRPL11, WDR41, RPL23, CNNM3, ADAMTS19, KDELR2, EGLN3, MSI2, RDH11, ITPRID2, ERBB4, MACROH2A1, NAV1, IL13RA1, PTPRG, ARSD, CERCAM, CCDC170, CDKN1B, FLNB, RGS17, FLNA, GREB1,
ABHD2, INVS, TRPC4AP, DPAGT1, FIBP, RASSF8, YIPF4, SIX4, MDGA2, KRT8, ATP5F1B, RPL18A, HACD1, TMEM64, VPS13D, GALNT6, TM9SF4, PRR11, THSD4, ECE1, SARS2, MACROD2, TAF2, TIMP3, HIP1,
BLTP2, HDGF, PMEPA1, VPS72, PALLD, STX16, MBNL3, UBE3D, TMEM165, NTN1, MTCL2, NCOR2, PSMD4, SACK1B, STAU1, COX6C, ST8SIA4, PPP1R12B, POLR1A, KLF9, CELSR1, PPM1G, KPNA3, LMF1, PRXL2A,
CEP85, PRELID1, SYNGR2, APRT, RPL35A, ATXN1, YLPM1, EEFSEC, ZNF346, HMCN1, TEAD1, UBE3C, MTOR, MGAT4A, NPC2, RPLP0, DCPH1, WNK1, PREX1, CYB561, RABEP1, RPL38, MAN1B1, RPS3, DSPP,
ZCCHC7, LTBP1, FBH1, GALNT11, GNAS, ERGIC1, CHST12, PUM2, INTS2, MANBA, PPFIA1, BCL2L1, ASCC1, ISOC1, RPL15, NDUFB2, DHX9, MAP3K9, DNAJC15, TENM3, TBC1D5, MDN1, ATRNL1, TANC1, ZNF107,
USP47, FAM168A, NCOA1, RMND5B, PCDH7, SULF2, ZNF106, CLU, DSCAM, RPL37A, TPM4, MACF1, CSNK1G1, RPL37, LONRF2, CELSR2, ADISSP, EXOSC6, ELOF1, MALRD1, RAB30, TM9SF3, SLC25A25, CAMKMT, LRBA,
EPHX1, NCOA4, PGCKA1, WDFY3, HECW2, MDH2, TFF3, ZNF714, SEMA3C, EVL, AKAP1, ZNRF1, LNPK, GORASP2, NAA50, NR6A1, SARAF, RPS4X, AGR2, NECTIN1, WDFY1, OPHN1, DNAJC8, PRKDC, RHOBTB3,
NRG3, FUS, IPO4, IFT74, SP3, PHF14, HMG20B, PSMA4, CEP128, NSMCE1, MTA1, KIAA1328, BCL2, NHP2, LARP1, FAM107B, RARS1, SEPTIN11, LYRM2, MRTFA, RGL3, ITGB5, SH3BP5, DGLUCY, KDM5A,
RRP7A, YTHDF1, ALCAM, NPNT, IRF2BP1, SIPA1L2, POLK, H2AZ1, CALR, LITAF, SAP30BP, CDV3, LPCAT1, IGF1R, RET, TAF7, PPDPF, CNOT2, GTF3A, MBOAT1, KSR2, ZFP36L1, RPL14, CLDN3, EPS8,
RPL28, PLIN4, UBAP2, FBXW11, POTEF, IRS1, H2BC5, ATP2B4, GLCE, FNDC3B, MARCHF9, ERC1, PACS1, BASP1, EIF2AK1, PHYKPL, POLR2A, CCNK, QPCTL, HSPA4, NRCAM, PGR, SLC30A9, PLXDC2, TALDO1,
SLC38A2, TUBB4B, ACTN4, PIK3R1, FXYD3, AGFG1, DHTKD1, RPLP1, CPAP, PRDX1, BCAS2, TNPO3, SGCG, SFI1, GREB1L, GPR137C, SLC33A1, ASXL2, DNAJC22, RPL13A, LRRC1, KLF3

Down-regulated or lower (499):
ABCA5, ABTB2, ACBD6, ACTR2, ADAR, ADNP, AGAP1, AGO2, AHCYL2, AK1, AKAP13, AKAP9, AMZ1, ANK3, ANKRD11, ANXA2, APLP2, APOD, APPBP2, AREG, ARID1A, ARID1B, ARID4B, ARL15, ARSG,
ARTN, ASH1L, ASXL1, ATAD2, ATP2A2, ATP2B1, ATP2C2, ATP6V1A, ATP9A, AUTS2, BAZ1A, BAZ2A, BAZ2B, BBX, BCAS3, BCAS4, BCL9L, BICD1, BICDL1, BIRC6, BMP7, BOD1L1, BRAF, BSG, BZW2,
CABLES1, CACUL1, CBFA2T3, CCND1, CCT3, CD63, CDC42BPB, CDH18, CDK13, CDK17, CDK6, CELF1, CENPE, CFDP1, CGN, CHD6, CHD7, CHD8, CHD9, CHSY1, CLDN7, CLIP1, CLTC, CMYA5, COASY,
COBLL1, COG5, COL18A1, COX4I1, COXFA4, CPA6, CREB3L2, CRK, CSNK2A2, CTNND2, CTSD, CUL3, CYBA, CYFIP1, CYRIB, DCAF4, DCAF7, DDX54, DDX56, DDX6, DENND4C, DGKE, DHCR24, DHX40, DIDO1,
DIP2A, DIP2B, DIP2C, DLC1, DNAAF9, DNAJC5, DNAJC7, DNM2, DNMT3A, DOCK4, DPP9, DTNA, DYNC1H1, DYNC2I1, EEF1A2, EEIG1, EIF2AK2, EIF3B, EIF3G, EIF4A1, EIF4G1, EIF5B, EIPR1, EMCN, EMP2,
ENOSF1, EPC1, ERBIN, ERGIC2, ERO1A, ESRP1, ETF1, EXOC4, EXT1, EZH2, FAF1, FBXL17, FBXO11, FER, FGF13, FLOT1, FNBP4, FRYL, FTH1, FUT8, GAN, GAPVD1, GEN1, GLG1, GNA12,
GOLGA4, GOLPH3L, GOSR1, GPATCH8, GPHN, GRB2, GRHL2, GSE1, GSK3B, GTF2I, GTF2IRD1, GTF3C2, H3-3B, HADHA, HDGFL3, HECTD4, HELZ2, HERC6, HIPK2, HLCS, HOMER1, HS6ST3, HSDL2, HSF1, HSH2D,
HSP90AA1, HSPB1, HUWE1, IDI1, IER3, IFI27, IFI6, IFITM3, ILF3, ILRUN, INPP4B, INTS8, ISG15, ITGB1, ITGB4, ITM2B, IVD, JARID2, JMJD1C, JMY, KAT6A, KAT6B, KDM2A, KDM3B, KDM4A,
KDM4B, KDM6A, KHDRBS1, KIF13A, KIF14, KIF1B, KPNA6, KRT18, KRT19, LARS1, LATS1, LDLR, LGALS3, LGALS3BP, LIN7A, LLGL2, LMBR1, LMNB1, LPP, LRIG1, LRP11, LRP1B, LRP5, LSM14A, LUZP1,
MACROD1, MAP3K3, MAP3K5, MAP4, MAPK6, MAPKAP1, MARK3, MAVS, MCM3AP, MCM6, MCU, MDM2, MED13L, MICU2, MIS18BP1, MKI67, MLLT3, MMADHC, MPHOSPH8, MRTFB, MTDH, MTHFD1L, MTIF2, MTSS1, MUC1,
MYB, MYH14, MYH9, MYO6, MYOF, MZT2A, NBEA, NBEAL1, NCOA3, NCOR1, NEBL, NECTIN2, NFIB, NHSL1, NIPBL, NLK, NOTCH2, NPAS3, NQO1, NRIP1, NRP1, NSD2, NT5C2, NUCKS1, NUDT3,
NUFIP2, NUMA1, OGFR, OS9, OSBPL10, OSBPL8, OTUD7B, PA2G4, PAFAH1B1, PAN3, PAPSS2, PARD3, PARD6B, PARP1, PARP14, PARP9, PBRM1, PCED1B, PCNT, PCSK6, PDXK, PHACTR2, PI4KA, PIEZO1, PIK3CB,
PIP4K2A, PIP5K1A, PITPNB, PLCB1, PLEKHA6, PMP22, POGZ, POLG2, PPIB, PPM1H, PPP1CA, PPP2R2C, PPP2R2D, PPP2R3C, PPP4R3A, PRKCE, PROSER2, PRPF6, PRRC2B, PRRT3, PSEN1, PSMB1, PSMD14, PSMD6, PTGES3,
PTPRE, PTPRK, PUS7, PXMP2, QRSL1, RAB14, RAB22A, RAB2A, RAB31, RAB3D, RAB3GAP2, RABEP2, RABGAP1L, RAD21, RAPGEF1, RASGRP1, RBM39, RBPMS, RC3H1, RDX, REPS1, RERE, REV3L, RFX7, RIGI,
RMND1, RNASE1, RNASE12, RNF115, RNF213, RNF24, RPL31, RPL6, RPLP2, RPN2, RPS28, RPS6KA5, RPS6KB1, RRBP1, RSRC1, RUNX1, S100A10, SACK1H, SAMD12, SASH1, SBF2, SCAMP2, SCD5, SCRN1, SCUBE2,
SDK1, SELENOI, SENP6, SEPTIN6, SEPTIN9, SERBP1, SERPINA3, SETX, SFMBT2, SFPQ, SH3D19, SHANK2, SIPA1L3, SKA2, SLC1A5, SLC25A29, SLC43A2, SLC4A7, SLC7A1, SMAD3, SMAD5, SMARCC2, SMC4, SMG1, SMURF1,
SMURF2, SMYD3, SNRPD2, SNW1, SNX14, SNX4, SOS2, SPAG9, SPATS2, SPTBN1, SRPK2, SRSF4, SS18L1, SSBP3, SSR4, STAT1, STC1, STK24, SUPT16H, SYNE2, SYT1, SYT12, SYTL2, SZRD1, TAF15,
TAMM41, TANC2, TAOK3, TAPBP, TBC1D30, TCF12, TET2, THBS1, TJP1, TJP2, TMED10, TMED4, TMED8, TMEM120B, TMEM150C, TMEM164, TMEM245, TMOD3, TMPRSS4, TNRC18, TOP1, TOR1AIP2, TPM3, TPR, TPT1,
TRAP1, TRERF1, TRIM33, TRIM37, TRIM56, TSC22D2, TSPAN14, TTC39C, TTLL10, TUBD1, TUSC3, UBB, UBC, UBE2E1, UBE2H, UBL3, UBR5, UBTF, UBXN7, UGGT1, USP22, USP32, USP34, VAC14, VAPB,
VEZT, VKORC1L1, VMP1, WASHC5, WBP1L, WHRN, WIPF2, WWC1, XPO1, XPO5, YWHAE, ZBTB20, ZC3HAV1, ZCCHC2, ZDHHC20, ZHX2, ZMIZ1, ZMYM2, ZMYM5, ZMYND8, ZNF260, ZNF292, ZNF721, ZNF804B
